Organism: Homo sapiens
Source: Enrichr library LINCS L1000 Chem Pert
Set type: genes differentially expressed after treatment with a drug or compound
Resource: https://clue.io/

Up-regulated or higher (60):
ADCY2, ADH5, AK2, AKT1, ANKMY1, AP2S1, AP3D1, APOE, AQP1, ARHGEF6, ASMT, ATP6V0C, ATXN10, ATXN7L1, BCR, BIRC2, CBLL1, CDH3, CDHR1, CENPN, CEP76, CERS4, CLDN7, CLN5, COL1A1,
CPD, CROCC, CYP2R1, EDA, EHD1, EIF3M, EMC7, EPOR, EPS8, ERLIN1, FAM149B1, GHR, GLRA3, GPAA1, GTF2H3, HDC, HEMK1, ITGB3, KIF2C, NFATC3, NKAPD1, NOTCH1, NPBWR2, NR2F6, PHKB,
PMPCA, PNLIPRP2, PTK2B, RARB, SMC1A, ST3GAL6, STIMATE, TP53, TRAPPC3, UBE2C

Down-regulated or lower (14):
PAFAH1B3 EPRS1 PGGT1B BCAR3 OR7A5 ITCH ATP2B2 ATF5 INPP1 CR2 CCNP ACOT7 POU4F2 KCND3

Set: CPC002 PC3 24H-palda-10.0
